Set: A549 GANDOTINIB 1ΜM 24H
Species: Homo sapiens
Database: Enrichr library Sciplex Drug Perturbation Signatures 2025
Set type: genes differentially expressed after treatment with a drug or compound
Resource: https://jaspar.elixir.no/

Up-regulated or higher (500):
TMEM131L, ARHGAP21, CHD4, SPRED2, RBFOX3, RPL27A, SFTPA2, RPS15, ACSL3, FAM81A, CLSTN1, CCT3, CNIH4, AKR1C2, EIF5B, SLC25A3, NEBL, LDHA, IGF1R, ALDH1A1, CNNM1, AP2A2, PRKAR2A, MRPS18B, BCL2L1,
TTC5, PDCD11, GRAMD1B, SLC9A7, IL18, HSPA4L, PLAAT3, ADAM10, PUF60, MAP1B, GNAI3, EEA1, ANAPC1, LMNB2, EMP2, USP15, CERS6, YWHAE, ALDH3A1, EGLN1, C1GALT1, TPST1, MARCHF8, ESYT1, ABLIM1,
SORBS3, PTBP1, RBFOX2, DNMBP, OAT, PKM, MYO1E, TBC1D5, WDR45, BSG, PLCG2, HBS1L, NR5A2, POLR2L, RBM19, CCT5, NDE1, RPLP2, TUFM, IER2, SAFB2, CLNS1A, SPIRE1, GULP1, TUBA1A,
HIPK2, SCAF11, PRDX5, TUBA1B, IP6K2, PHB2, LRRFIP1, TAF2, ESCO1, CEACAM6, ACTN1, FADS2, SLMAP, JARID2, PUM1, S100A11, DSG2, SLC61A1, LRRFIP2, USP7, ZNF121, MTDH, KRIT1, IGSF11, ATP1B3,
USP40, MAP2K3, RPS13, CLPTM1, PHF14, AKR1C1, KARS1, CNOT1, HOXB3, ELF3, CNTNAP3, CNTN1, NSUN2, TIMP1, S100A10, SECISBP2, SCAF1, SSR3, FTL, KHDRBS1, FTSJ3, TM9SF3, EPHA2, R3HDM2, BAG1,
TSPAN4, SRC, SIRT1, FANCC, PSMD1, TCF7L2, S100A4, DTYMK, CYB5D2, VPS72, MBD5, SYT1, ABL2, SH3PXD2A, COL4A5, LAMTOR4, BICD1, RHOA, DTL, CSTPP1, NSRP1, CTDSPL, TFPI, CBX5, ITGAV,
BNIP2, TAGLN2, ZNF235, CAMKMT, TLE1, WASHC4, PPFIBP1, MYH9, OGA, TM4SF1, DNAJC3, GPC1, CNOT11, SLCO3A1, BMPR2, COL5A2, ACACA, ST7L, AVL9, TGOLN2, KATNIP, SKAP2, RPL35A, RRN3, SECISBP2L,
FLNB, EREG, MYO5A, CAPZA1, ABCB8, TASP1, CTSA, ZDHHC5, TLK1, INVS, SCD, TASOR2, MRPL30, ADI1, NMD3, EAPP, MRPL37, ALG3, CDKL5, RPL27, MCPH1, DGKG, ASAP1, PDSS2, SOX9,
TNS3, CYREN, BAZ1B, NSD3, TRIM11, PON2, XPO6, RRP7A, RAP1GAP, TXNRD1, SLC67A2, TNRC18, NR6A1, ENO1, GLB1, ST6GAL2, EPS15L1, DERL1, DCLRE1C, IGF2BP1, RPS17, VDAC1, SESN3, PPP3CA, ADAM17,
UBXN4, YTHDF3, ANXA2, ANKS6, TBC1D4, HERC1, ZNF668, PLD3, LARP4B, RPL23, KTN1, RPL37A, TNFAIP8, HADHA, AKR1B10, SIN3A, UBTF, UNKL, PDGFD, GPRC5A, ZBTB38, CLIP1, PTCH1, ELP6, COX6A1,
CDC42BPA, COPS3, RPL31, COX8A, BRWD3, NLK, ECT2, SETBP1, CUL5, HDAC8, ARHGAP17, TAB2, GRIN2B, MDH1, MTG2, COTL1, IFT81, ERC2, LMAN2, TMPO, CXXC1, ANKS1B, JUP, TYW1, QSER1,
POTEF, PIGN, CCND1, CPNE4, RAD51C, LETMD1, CRIM1, SYNGR2, ZNF654, CARM1, DSTN, GPBP1, SREBF2, FAT1, CANX, MED13, LAMC1, PTGES3, SEC62, LRP10, SLC6A4, CD70, MACROH2A1, RAB3B, RPL3,
RFWD3, ZDHHC9, PLP2, CD59, CENPP, YWHAB, MAP3K14, ARMH3, UGDH, KANTR, ZNF407, ZNF609, GALNT15, HERC4, PEX6, GPX2, ADAM9, DHCR7, P3H4, DNAJC1, PRPF40A, SLC1A5, NRIP1, SLC7A5, ATP5MJ,
TUBB4B, ST8SIA4, NHP2, MANBA, PDK4, TLE5, SLC35F3, PSMD13, USP9Y, RPL18, RHOBTB3, WASF2, SPCS1, EIF2S3, ANXA1, CCNT2, RPS6KA3, TSPAN15, COLGALT1, DDX46, SPTAN1, SERPINE1, DDOST, UBB, QSOX1,
PDE4D, BPNT2, QRICH1, NCOA2, SETD7, SNRPB, COP1, PGK1, LRPAP1, OSGIN2, HSPA1A, CD81, SDC1, GPR135, KATNBL1, TPM4, CORO1C, TTBK2, RPL8, AKR1C3, SFMBT2, TCAF1, SRP54, SSR2, RAD51B,
SLC31A1, ATP2B1, RNF121, AGR2, SIK2, DIAPH1, XPO1, CLU, EPDR1, SEMA4B, PPIL2, CHCHD3, HUWE1, FAF1, TMBIM6, CALR, KRT8, MYEOV, CST3, EDEM2, ILF3, TMX1, CST1, USP3, EEF2,
RBBP6, MYO10, ARHGAP24, REV3L, MTPN, PLEC, SMG6, KDM3B, SLC45A4, HNRNPU, HSP90B1, PDE7A, PSMB5, MYOF, EEPD1, PRICKLE1, MIMS1, PUS7, CYB5B, GINM1, CCDC88A, IMMT, RBM47, RPS6, GDA,
FGF13, DKK1, GRIN2D, SLC38A2, LMCD1, HMGA1, WNK1, RPLP0, PFN1, MINDY2, NPTN, MAP3K2, DCTN1, CACNA2D1, NOP2, SLC38A1, ADGRG6, GTPBP4, MAPK1, ITPRIPL2, CYP24A1, KDELR1, RPLP1, GCFC2, SLC12A2,
METAP2, CAP1, DNM3, ZFX, NEMF, NCAPD2, NFIB, DST, HEATR5A, CDC42SE1, PTRH2, ATXN7L1, NEIL3, SPAG1, CEP170, PPP2R1A, MRPS34, ZNF43, FTH1, PPIB, MACF1, S100A6, NCLN, AFG2A, LRP8,
PDIA6, ARHGAP18, APLP2, MDM2, NRCAM, CDKAL1, RPS27L, DCP1A, SLC3A2, RARS2, NCEH1, PA2G4, DOCK9, GMDS, CD99L2, EIF1, KIAA0232, TRIP12, MAML3, GAPDH, STT3A, VAPB, CHD3, SGMS1, TMOD3

Down-regulated or lower (500):
ABCC3, ABCC4, ABHD2, ABL1, ACACB, ACIN1, ACTN4, ADAMTS10, ADCY8, ADGRE5, AFAP1, AFF4, AGAP1, AHI1, AKAP1, AKAP13, ALDH3A2, ANK3, ANKFY1, ANKRD17, ANKRD44, ANLN, ANP32A, AOPEP, APP,
ARF1, ARFGEF2, ARHGAP10, ARHGAP12, ARHGAP26, ARID4B, ARRB1, ASCC1, ASH1L, ASPM, ATAD2B, ATE1, ATXN3, AUTS2, BCAS3, BMERB1, BPTF, BRCA1, BRI3BP, BTAF1, C1RL, C5, CA12, CACNA1D, CALD1,
CAPNS1, CAVIN1, CCAR1, CCDC57, CCDC91, CCNYL1, CD44, CDC25C, CDC27, CDK12, CDS2, CELF1, CEP350, CLASP2, CLIP2, CLMN, CMIP, CNKSR3, CNTNAP3B, COA1, CPLANE1, CPLX2, CREBBP, CRK, CRLS1,
CRTC3, CSGALNACT1, CSNK2A2, CTTN, CUX1, CYFIP1, CYSTM1, CYTH3, D2HGDH, DAPK1, DCAF5, DCAF6, DCDC2, DENND1A, DHDDS, DHX57, DIAPH3, DIP2B, DIP2C, DLGAP5, DNAAF9, DNAJC7, DOCK1, DOCK5, DPP8,
DUSP16, DYNC1H1, ECPAS, EEF2K, EFNA5, EGFR, EHBP1, EIF4G3, ELF2, EML4, EPB41L1, EPB41L5, EPN2, ERGIC1, ESF1, ESYT2, ETHE1, ETS2, EVA1C, EXT1, EZR, FAM168B, FAM222B, FARS2, FAU,
FBXL20, FBXO17, FGA, FGD6, FHIT, FILIP1, FLNA, FLVCR1, FN1, FOXN2, FRMD3, FSD1L, FUBP3, GABRB3, GAPVD1, GCC2, GDNF, GEN1, GLCE, GLG1, GLYR1, GMPS, GNAQ, GNAS, GNPDA1,
GOLGA4, GPATCH8, GPC6, GPCPD1, GRAMD1A, GSR, GTF2IRD1, GTF3C4, HCFC1, HDLBP, HECTD4, HIP1, HM13, HNRNPUL1, HORMAD1, HP1BP3, HSDL2, IBTK, IGF2BP2, IGF2BP3, IL1R1, INSR, IPO9, IQGAP1, IQGAP2,
ITFG1, ITGB1, ITSN2, JADE1, JMJD1C, KANK1, KANSL1, KCNT2, KDM6A, KHSRP, KIAA0319, KIAA1217, KIF13A, KIF13B, KIF18B, KIF20B, KIF4A, KLF13, KLHL23, KMT5B, KPNA4, KPNA6, KRT81, KYAT1, KYNU,
LDLRAD4, LIN9, LONP2, LPGAT1, LPP, LRP12, LRP1B, LUC7L, LUC7L3, MAGT1, MAP2K4, MAP3K20, MAP4, MAP4K4, MAPK6, MAPKAP1, MARK3, MBD4, MBOAT2, MCM10, MCM5, MCU, MDFIC, MDN1, MGLL,
MGST3, MKI67, MLLT10, MLLT3, MLPH, MON2, MPDU1, MPHOSPH9, MPZL1, MRC2, MSH3, MTA3, MTCH2, MTUS1, MUC5AC, MYO1D, NAA25, NCAPG2, NCOA3, NCOR1, NCOR2, NEDD4, NEK7, NFAT5, NFIA,
NHS, NHSL1, NMT1, NPAS2, NPEPPS, NPLOC4, NR1D2, NR2F2, NRDC, NRG1, NT5C2, NTRK3, NUBPL, NUFIP2, NUP107, NUP160, OLA1, OSBPL10, OSBPL9, OXA1L, PARD3, PARD3B, PARP4, PATJ, PAWR,
PBX1, PCBD2, PCBP2, PCCA, PCDHB16, PCSK6, PCYOX1, PDE10A, PDE3A, PDE7B, PDLIM5, PDXK, PEAK1, PGM2L1, PHACTR2, PHF20, PHF21A, PHIP, PHKB, PIAS1, PIK3C2A, PIKFYVE, PIR, PLCB4, PLEKHB2,
PMEPA1, PMM2, POFUT3, POLG2, POLK, PON3, PPM1D, PPP1R13B, PPP1R21, PPP1R9A, PPP2CB, PPP2R2A, PPP4R3B, PRAG1, PRDX1, PRIM2, PRKCA, PRKCSH, PROC, PROCR, PRPF3, PRR11, PSD3, PSEN1, PSME3IP1,
PTGES2, PTGR1, PTK2, PTMS, PTPN12, PTPRF, PUM2, QTMAN, R3HDM1, RAB1A, RABEP1, RALGAPA1, RARB, RARS1, RASA2, RASAL2, RBM23, RBM26, RBM39, RBM6, RBPMS, RC3H2, RCC1, RFX7, RIC8B,
RICTOR, RNF13, RNF145, RNF19A, RNF216, RNF43, RORA, RPL19, RPL29, RPRD2, RPS11, RPS19, RRP12, RUNX1, RUVBL2, SAMD8, SBNO2, SCAF8, SCAPER, SCN9A, SEC23A, SENP1, SEPTIN6, SERINC5, SERPINA2,
SET, SETD5, SEZ6L2, SFXN5, SH3D19, SHANK2, SHLD2, SHOC2, SLC22A23, SLC23A1, SLC35B4, SLC39A11, SLF2, SMAD2, SMAD3, SMC4, SMIM14, SMURF2, SND1, SNRPD2, SNX6, SPATS2, SPATS2L, SPIDR, SPPL3,
SREBF1, SREK1, SRFBP1, SRGAP1, SRSF4, SSH2, ST3GAL1, ST3GAL3, STAG2, STOM, STRN3, STT3B, STX8, STYXL1, SUCLG2, SYNE2, TACC1, TACC2, TALDO1, TAX1BP1, TBC1D22A, TBL1X, TCEA1, TENT4B, TFF1,
TGFBI, THSD4, THSD7A, TMC5, TMCC1, TMEM156, TMEM245, TMPRSS4, TNFRSF1A, TNKS, TNRC6A, TNS4, TOP2A, TOP6BL, TPCN1, TPM1, TPX2, TRA2A, TRAP1, TRERF1, TRIM33, TRIM37, TRPM7, TSG101, TTC28,
TUBD1, TUT4, UBA2, UBAP1, UBE2D2, UBE2H, UBE2K, UBE2R2, UBR3, UBR5, UBTD2, UCHL1, UPF3B, USP34, USP48, USP53, USPL1, VAV3, VCAN, VCL, VCP, VMP1, VPS8, VRK3, WDFY1,
WDPCP, WDR12, WDR27, WDR33, WDR44, WDR72, WRN, WWC1, WWOX, XRCC5, YIPF4, YWHAG, YWHAQ, YWHAZ, YY1, ZBTB20, ZER1, ZMAT4, ZMYM2, ZNF124, ZNF331, ZNF618, ZNF652, ZNFX1, ZSWIM6
